Organism: Homo sapiens
Source: Harmonizome dataset Carcinogenome Chemical Perturbation Carcinogenicity Signatures
Set type: small molecule perturbation
Association: gene-small molecule perturbation associations by differential expression of gene following small molecule perturbation
Measurement: gene expression by L1000 assay

Increased expression (7):
STAP2 SCRN1 DNMT3A PRKCH MINDY1 ICAM1 PCCB

Decreased expression (4):
TM9SF3, STAT1, NGRN, MAPKAPK5

Gene list: CRCGN015_HEPG2_48H:D03
serotonin 11.11 um perturbation at 48 h in HEPG2 (Carcinogenome)
